# RHBDD2

Organism: Homo sapiens
Source: CM4AI KOLF21J CRISPRi Gene Perturbation Atlas, Harmonizome

Up-regulated genes (225):
BCL2A1, CSAG3, RNF40, C11orf91, SLC1A3, CHRNB3, STAU2, VPS54, ACAP3, OR5P3, MRPS7, NUDT19, SUN3, MUC5B, TEX35, TREH, NME1, EXOC3L1, DMRTC1B, HPX, SERPINA11, PLCH1, FOXA1, POF1B, SOSTDC1,
IL40, FAT1, UNC93A, PGBD5, GSG1L2, ATRAID, SLCO1B1, AIFM3, PAG1, QRFP, ABCA8, DIRAS2, GREP1, SCN3A, SAMD11, TINAG, PRH2, SAMD12, ERLIN2, LOXHD1, SHROOM1, ITIH5, MNX1, LRRC46, NME5,
TTLL5, LRRK2, FN3K, MCHR1, CCL25, CDKN2B, NOTUM, NMD3, RGS21, GFI1B, ALLC, GIP, NPY2R, RIPPLY2, GNL1, LGALS9C, SLC6A2, PSAP, TAS2R1, OLA1, TEX46, EML1, CST7, LKAAEAR1, OR56A4,
GP1BB, DEFB134, GATA1, PNPLA7, PDZRN4, ZCCHC14, HNRNPH1, CEACAM21, DDX3X, TSGA13, ISLR2, TMED8, CEBPE, TPBGL, CALCOCO2, STAP1, CABCOCO1, EGR2, CDH24, ESRP2, MNMIP1, ORM2, PCDHB8, CD6, ALG6,
WNT8A, PRM1, SMLR1, AKR1C2, CCDC184, LY96, IL5RA, EBF4, LRRC37A, SKOR2, FAM47C, MS4A5, MYT1L, APOBEC3H, VTN, SPRN, BMP3, PNMA6F, TMEM176A, OOSP1, CEACAM20, CARD9, OR5H6, ODAPH, FLI1,
PRR14L, CELF6, TAS2R13, TNFRSF6B, KLK5, CKM, PBXIP1, NR2F2, SGCA, CARD16, CRIP1, CARMIL1, PUSL1, CCDC198, CNR2, LAMB4, OSGIN1, HEPACAM, ACER1, KRT80, NCR3, PRR4, CRH, PCDHGA10, FOSB,
MAS1, MYH7, UBXN10, FADS6, ZC3H11D, BNIP5, IFIT1B, LY6K, TBXA2R, CASP4, LRRC72, PRSS21, BRD1, LRGUK, PADI1, RAD52, AQP3, STEAP4, CCR9, TBX5, NRM, THNSL2, PHF12, PTGS1, PSKH2,
ANGPTL7, GATA3, CYP2E1, OR2A1, NPAS4, WNT7B, ATOH1, ZMYND15, HEBP2, STC1, SHC4, PDE4B, HTR4, DIPK1B, HGD, FNDC7, LRRIQ4, MCL1, PI16, SIMC1, PDF, RNF19A, ADRA1A, SMIM17, ZNF480,
IRF6, USP26, TAS2R41, MMP12, TAS2R46, IFNE, MUC13, ZNF474, AANAT, FAM193A, SLC25A31, SPAM1, LANCL1, PSD2, NSG2, CLRN1, PRRT1B, FCMR, EVPLL, DMRTC1, SAR1A, COL19A1, FBXO40, LOXL4, FYN
